Cactin Dhx8 Srrm2 Assure GSE82070 1
Homo sapiens, Enrichr library RNAseq Automatic GEO Signatures Human

Study: GSE82070
Set type: genes differentially expressed between conditions of a GEO RNA-seq study

Up-regulated or higher (250):
AC004057.1, AC006116.27, AC010970.2, AC073052.1, ADAM20, ADAM20P1, AKAP8L, AKIRIN1, AMD1, AMMECR1L, AMOTL2, ARID1A, ARID4A, ARRDC3, ASXL1, ATAD3B, ATCAY, ATG16L1, ATP6V0D1, AXIN2, BAG1, BAK1, BCOR, BDNF, BP-2171C21.4,
BRD2, BRIX1, BRPF1, C2orf69, CBLL1, CBX2, CBX4, CCDC12, CCNL1, CCNT2, CDC25A, CDCA5, CDR2, CEP164P1, CH17-53B9.2, CHMP1B, CLK1, CLK3, CMYA5, COIL, CPNE1, CRKL, CSNK1D, CSTF1, CTDSP2,
DCAF4L1, DDIT3, DDX55, DNAJC2, DNAJC27, DUSP1, DYRK1A, EBLN2, EIF1AD, EIF4A2, ELOA, EPC1, ESS2, ETV3, FAM133B, FGF18, FHIP2A, FRS2, FTH1, FTL, GADD45A, GFOD2, GPATCH3, HAVCR2, HDAC7,
HIC2, HIPK3, HNRNPUL2-BSCL2, HSPD1P10, ID1, ID3, IL12RB2, IRS1, KANSL1, KANSL2, KAT6A, KDM3A, KIF18B, KLHL28, KMT2E, LA16C-60H5.7, LAMTOR3, LATS2, LDLRAD4, LIN28B, LRIT3, LRRC4C, MAGEA2B, MAPK7, MED17,
MED26, MED6, METTL16, MIDN, MIEF1, MIER3, MPHOSPH10, MSL2, MYLK2, NAIF1, NBEAP3, NBPF10, NBPF9, NCBP2, NDUFC2-KCTD14, NFYA, NOP53, NPPB, NPR3, NR4A2, NRSN1, NUFIP2, OSER1, OTUD3, OVGP1,
PDRG1, PER2, PHF12, PHF23, PIM3, PKMP3, PLAG1, PLLP, PLPP3, PNRC1, POLDIP3, POLR1C, POLR1F, POLR2L, PPM1D, PPP1R14B, PPP1R15A, PPP4R3A, PRPF3, PTCH2, PUM1, RBAK, RBM7, RIT1, RLF,
RMND5A, RP11-154P18.2, RPL13A, RPL18, RPL18A, RPL21, RPL22L1, RPL27A, RPL32, RPL38, RPL9, RPS11, RPS12, RPS14, RPS15, RPS15A, RPS16, RPS2, RPS27, RPS5, RPS6KB1, RPS9, RRAS2, RSRC2, SAFB2,
SARNP, SART3, SCAF4, SELENOW, SETD1B, SFSWAP, SMAD6, SMCR8, SNAPC1, SNU13, SPATA2, SPINDOC, SRSF4, SUMO4, TAF1D, TAGLN, TCERG1, TLE3, TRIM11, TXNIP, UBE2C, UBE2I, UHRF2, USP42, USPL1,
VEZF1, WAC, WDR43, WDR45B, WDR74, WIPI2, YBX3, YOD1, YTHDC1, YTHDF1, YTHDF2, YY1AP1, ZBED6, ZBTB35, ZBTB39, ZBTB43, ZCCHC3, ZFAND5, ZFP30, ZFP82, ZNF142, ZNF143, ZNF16, ZNF184, ZNF227,
ZNF236, ZNF263, ZNF286B, ZNF292, ZNF3, ZNF317, ZNF335, ZNF354B, ZNF404, ZNF408, ZNF410, ZNF473, ZNF484, ZNF542P, ZNF574, ZNF614, ZNF699, ZNF746, ZNF778, ZNF799, ZNF850, ZSCAN12, ZSCAN25, ZSCAN31, ZSCAN9

Down-regulated or lower (250):
ABCA2, ABHD2, ADAM10, ADAM12, ADAM22, ADAMTS3, ADAMTS6, ADAMTSL1, ADCY1, ADCY3, ADCY7, ADGRB2, ADGRV1, AGRN, AIG1, ALG10, ALG10B, AMIGO2, ANO2, ANOS1, ANTXR1, ANTXR2, ARL6IP6, ASTN1, ATP10D,
ATP2B4, AXL, B4GALNT1, C1orf21, C2CD2, CA12, CACNA2D4, CAD, CAMK4, CCDC14, CCDC9B, CD109, CD40, CD44, CDC45, CDH4, CELF2, CELSR2, CENPI, CFAP44, CHTF18, CLCN5, COL13A1, COL16A1, COL1A1,
COL6A3, CREB3L2, CRELD1, CSMD1, CSPG4, CTC-432M15.3, CTSZ, CYP4F32P, DCBLD2, DCLK1, DHCR24, DHCR7, DNM1, DOCK4, DPAGT1, DPY19L1, DPY19L2P1, DST, DYNC1H1, DYNC2H1, DZIP3, ECE1, EDEM3, EFR3B, EGFR,
ELOVL6, ENDOD1, ENTPD5, EPHB2, ESYT1, EXTL2, FADS1, FADS2, FAR2P1, FAR2P2, FBF1, FBN2, FGF23, FHOD1, FLNB, FRAS1, FREM2, FUT9, GALC, GFPT2, GLG1, GLT8D1, GPR180, H1-1, HEG1,
HSPA5, HSPG2, HYOU1, INPP4B, IQGAP3, ITFG1, ITGA2, ITGA3, ITGA4, ITPR1, ITPR2, ITPR3, KCNQ3, KCNQ5, KDELR2, KDELR3, KIAA1217, KIAA1549L, KNTC1, KRT15, LAMA5, LAMB1, LAMB2, LAMB3, LBR,
LMAN1, LMF2, LOXL2, LRBA, LRP4, LRP8, LTBP1, LTBP4, MACF1, MAN1A1, MCAM, MELTF, MGAT5, MSH5, MSH5-SAPCD1, MYEOV, MYH15, MYLK, MYO9A, NABP1, NBEAL2, NCAM1, NCEH1, NEMP1, NEO1,
NES, NIPAL1, NOTCH3, NPAS2, NRP1, NTNG1, OR4N3P, OSMR, P4HA2, PCDH15, PHF2P2, PIEZO1, PIEZO2, PIGV, PKMYT1, PLAT, PLAU, PLEC, PLXNA1, PLXNA2, PLXNB2, POLD1, POR, PRKCA, PRLR,
PSG2, PTPRF, PTPRS, PTPRU, RAD51B, RFT1, RP11-159D12.5, RP11-564D11.3, RPE65, RRBP1, RUSF1, SCN3A, SDC1, SDK1, SEL1L, SELENOI, SEMA3A, SIGMAR1, SLC12A2, SLC1A3, SLC1A4, SLC20A1, SLC26A2, SLC29A1, SLC38A1,
SLC38A10, SLC39A11, SLC39A13, SLC39A14, SLC43A3, SLC44A1, SLC5A3, SLC6A17, SLC75A1, SLC7A11, SLC7A2, SOAT1, SORL1, SPOCD1, SPTBN1, SREBF1, SSR1, STC1, STEAP1, STEAP3, STIM1, STXBP5L, SUMF2, SV2A, SYNE3,
TACC1, TCIRG1, TENM2, TENM4, TFRC, TGM2, THSD7B, TIMP2, TMED7, TMEM214, TMEM254, TMEM87B, TNC, TRIM66, TSPAN4, TTC12, TTYH3, TXNDC5, UTRN, VAT1L, WDR7, WLS, XYLT1, ZDHHC23, ZNF185
